RELA KD HUMAN GSE50588 CREEDSID GENE 2819 UP
Homo sapiens, ChEA3 benchmark signatures

Content: genes that go up after a single transcription factor is knocked out, knocked down or overexpressed (GEO study)

Genes (240):
ACIN1 AKAP13 AMMECR1L APOL2 APRT ARHGDIA ARSB ASB16 ATM ATOSB ATP11B ATXN7L3 AZIN1 B4GALT3 BMF BTBD7 CACNA1E CARD9 CCR7 CCT6A CD55 CD79B CDK5 CEP89 CHI3L2
CLEC16A CNOT6 CNTRL COPS4 CPEB2 CPTP CRTC2 CRYBG1 CRYL1 CT45A5 CXCL10 CXCL9 CYTIP DCAF8 DCTN2 DDHD1 DDX60 DLGAP4 DMXL1 DNAJB4 DUSP5 DYNLL1 DYNLRB1 EAPP EEF1A2
EIF4E2 EIF4G2 EIF4G3 ELOVL5 EMC8 EOMES EP400 EPB41L3 F12 FAM13B FAM76B FCSK FGF18 FHL3 FYCO1 GALNT1 GBP2 GPBP1 GPCPD1 GPR137B GRK5 GSTK1 GSTO2 GUCY1A1 GUCY1B1
H2AC6 H2AC8 HEG1 HELZ2 HIC2 HIVEP1 HLA-DPA1 HMGCS1 HNRNPA0 HSPH1 ICA1 ICAM3 IFI27 IFI6 IFIT2 IFIT3 IFITM3 IFNA2 IL12A ING4 INPPL1 INTS1 INTS7 IQGAP3 IRF3
IRF5 ISG15 ITGA1 KCNK1 KCNMA1 KIF1C KMO KMT5C KPNA1 LAG3 LAP3 LARS1 LCOR LETM1 LPIN1 LRP10 LRP8 LRRC31 LRRC8D LTA LY6E LYRM7 LYSMD2 MANBAL MAP3K8
MAP7D1 MAPK8 MARCKSL1 MDM4 MGRN1 MIPEP MOB3B MT1A MTLN MX2 MXD4 MYH9 NAA38 NCOA6 NDUFA6 NEDD9 NEUROG2 NFKBIZ NPIPB5 NSF OASL ODC1 ORC4 P2RY12 PACS1
PCTP PEA15 PHLDB2 PIK3AP1 PIP5K1C PITPNM1 PITRM1 PLCB2 PLEC PMAIP1 PNPLA8 POLR2A PPP6R1 PRDM8 PREP PRICKLE1 PRRT3 PTCH1 PTMS PXK RAB11FIP2 RABGGTB RBPMS2 RERE RFLNB
RIGI RPL23A RPL29P2 RRN3 RSAD2 S100A4 SAMD9 SAT1 SCIMP SELENOW SEPTIN1 SERPINB1 SERPINB6 SGSM2 SIAH1 SIGLEC10 SLC25A12 SLC25A13 SLC35D2 SLC43A2 SLC5A6 SNHG9 SOX9 SPAG1 SPN
SRC STAC3 STK26 STX1A TADA2A TAGLN3 TGM2 TM2D1 TM2D3 TM7SF2 TMEM100 TMEM170B TMEM59L TNF TNIP3 TOMM70 TP53INP1 TRA2B TRMT1L TUBA1A TUT7 UBE2J2 UBQLN2 UHRF2 UNC45A
USP46 USP8 UST VAC14 VHL VPS25 VPS50 WDR83OS XAF1 YTHDC2 ZBED5 ZC3H8 ZFAND6 ZFHX3 ZNF804A
